Silenced gene: CITED4
Species: Homo sapiens
Database: CM4AI KOLF21J CRISPRi Gene Perturbation Atlas, Harmonizome

Up-regulated genes (246):
YIPF7, GRXCR1, IRGM, BPIFB2, C8orf90, GAD2, H4C15, ZNF266, ATOH8, P4HB, ACOT12, LRTM3, MAJIN, TMEM238L, CNOT8, FPR1, GREB1, ACER1, EZHIP, IHO1, TRIM7, ANXA13, CCN5, GJA3, OCM2,
MYEOV, SAMD5, OR52A5, GAS7, NPC1, CPLX4, SOST, CNTNAP3C, DPEP2NB, GZMA, NSMAF, NPIPA7, PRIM1, EXOC3L1, GPR83, ASCL3, TEX2, LHFPL7, AADACL4, PCDHAC2, CELA2A, GALR3, CXCR6, MUC17, CIMIP7,
HLA-DQA1, KCNN4, NPY, PHOX2A, TRADD, ADARB1, H2BW1, TMEM40, ALG8, OPRK1, CCDC89, ZNF48, MVK, CD19, DDX25, CDKN2B, SPMAP1, MGARP, CHIT1, ENTPD8, FCGR2B, SEL1L2, IPPK, CCL24, TRIM15,
FRAT1, RNF133, ABT1, TGM6, PACSIN2, RTL4, HAL, APLN, WDR72, SGPP2, SSMEM1, ZNF85, CLEC2B, ALPG, TAF9B, ADGRG7, CELSR2, ETV3L, SPO11, NKX6-1, OR2A5, LY6L, LOXHD1, GOLGA8M, POU2AF1,
BTG4, ABTB2, TFAP2A, PYHIN1, H2BC1, ITGA8, GP1BB, KCNH8, IL22RA1, SPACA3, RSPO1, LYNX1, OSBPL9, THTPA, VKORC1L1, MICU2, FUT3, TCP11, SLC5A1, CREB5, DNAJC5B, MC5R, SLC12A3, NEK10, C3AR1,
CIAO2A, FOXA1, PLA2G12B, C20orf204, GPR37L1, CKLF, HBA1, TBX1, LRRC10B, LRRC8A, POLR3G, C7orf33, NPIPB9, NPAP1, SAA4, HSPB2, AGR3, GNGT2, PCARE, HMGCLL1, NPIPB15, HES4, ERICH3, IL40, FES,
LITAFD, C1QTNF8, EPGN, COX8A, PECAM1, FMOD, PAX8, ALDH3B2, WFDC13, CSNK2A2IP, MTRR, SH2D1B, UBXN10, A1CF, MAPK3, NSG2, HTR3C, CT55, PIWIL3, NLRP9, TAS2R1, ARHGAP36, OR5P3, ZBTB42, OR14A2,
BTBD16, HERC5, DDX53, USP30, HNF1B, CIMIP2A, HSPB7, CD8B2, TRIM38, OCSTAMP, B4GALNT2, LMX1A, CD84, ZNF212, PSORS1C1, WFDC11, DCTN1, PPBP, SELP, CSNK2A3, MMEL1, NLRP5, ISL2, SLC5A12, GARIN6,
GALNT15, XKRX, RBM20, TNFSF15, H3-7, STMN4, XKR7, FGF20, TAS2R60, MAN1A1, EOLA1, MTFR2, CLXN, SLC22A14, GOLGA6B, DYNAP, GAS1, OR6B1, HIVEP2, TRPC4AP, AOC1, SLC22A23, IGFL2, CTXND1, CTXN2,
ZNF664, SPI1, RHNO1, SMIM41, RRAD, APOA2, MZT2A, TGM5, KCNK9, DCXR, C18orf63, ABCC3, FGF9, PLB1, APOBEC3H, HBZ, HSF2BP, OR2L3, SLC9C2, TBC1D4, DPYS
